Organism: Homo sapiens
Source: Harmonizome dataset Tahoe Therapeutics Tahoe 100M Perturbation Atlas
Set type: drug perturbation
Association: gene-drug perturbation associations by differential expression of gene following drug perturbation
Measurement: gene expression by RNA-seq

Increased expression (100):
HIVEP3, LEF1, PRELID2, NAMPT, TMEM178B, IGFBP3, PITPNC1, MDGA2, ASPH, GBE1, ICAM1, TNNC1, SETBP1, PPFIBP1, SPTBN1, EXOC4, ABTB2, NAV2, PHF21A, ATXN1, PCDH7, RNF150, BHLHE40, TANC1, HIF1A,
APP, ARRDC3, EEF2, FLNA, ACSL3, SPRED1, RNASE12, FRMD6, PDE10A, NEK7, NEDD4L, IGF1R, CD109, RNF213, ITGA3, CHST11, UBASH3B, NAV1, PHC2, HIVEP2, EFR3B, FNDC3B, RFX7, MRTFA, MIDEAS,
KLF10, EGLN1, ESYT2, MTERF1, NFE2L1, SSBP3, YWHAG, AFAP1, SPSB1, STOM, SMAD3, IL1RAP, ANK2, EPHA3, EIF4H, VGLL4, ABCA1, STARD13, TNFRSF19, PDE4D, SAMD4A, MEF2A, FBXO7, METTL15, ACER3,
STAMBPL1, LRMDA, CHSY1, ITPR1, INPP4B, MYOF, A2M, AGTPBP1, NRP2, JARID2, EFCAB13, CTTNBP2, RPS2, RAD51B, ZMIZ1, IFRD1, RYBP, MGAT5, KDM7A, GPR137B, ZNF638, CHCHD3, NRIP1, CLMN, EYA1

Decreased expression (100):
GAPDH VIM IGFBP5 SERPINE2 TMSB10 HLA-B NUCKS1 HSP90B1 GDF15 VGF HSPA5 PTMA ENO1 AKAP12 IFI16 HILPDA S100A6 CALD1 P4HA1 WSB1 FMN1 PRKRIP1 DCBLD2 TIMP3 EHBP1
FTL VDAC1 ACTG1 TPI1 EGR1 DCT PTCHD4 TMEM158 TMTC2 PTTG1IP IER3 TAX1BP1 PLCB1 SEMA3A MARK3 ERO1A LMNA P4HB TPT1 NPAS2 ZKSCAN1 ENO2 KDM3A S100A9 CUX1
ARPC2 KHDRBS1 PGK1 HLA-A KTN1 CANX COL19A1 MARCKS NDRG1 PKM FAM162A PTK2 HMGA2 LAMB1 TAGLN2 PABPC1 B2M RNF145 RPS6 SLC25A36 TMEM123 ZC3H7A KMT2E GNAS PDIA3
CD63 SETD5 FRMD5 TNRC6B HMCN1 POTEF ITGB3 ZMYND8 IFITM3 PDE4B KDM5B RPLP1 CALM1 COL1A2 DDX17 MTDH KDM2A TPM4 RPS8 VCL ARHGAP5 MRPS6 MTPN ARID4B GULP1

Gene list: Pexidartinib (hydrochloride)_C32
Pexidartinib (hydrochloride) perturbation in C32 cell line (Tahoe Therapeutics)
